Gene set: CPC006 RMUGS 6H-importazole-60.0
Species: Homo sapiens
Database: Enrichr library LINCS L1000 Chem Pert
Set type: genes differentially expressed after treatment with a drug or compound
Resource: https://clue.io/

Up-regulated or higher (64):
ACSBG1 ITGB3 CLDN7 NR2F6 ABI2 SYK PTK2B ZXDB EN1 GCAT FMO2 ALDH18A1 CD84 ZXDC CCR9 SH3BP5 NR0B1 NPRL3 ARMC9 ZWILCH ADH5 BCR ARHGAP25 RARB BCLAF1
ZWINT ARHGAP33 ALG12 REX1BD CLN8 PNLIPRP2 PHKB LAP3 COLGALT2 UBQLN2 NOS3 ST3GAL6 CDC40 UBE2C ARHGAP35 FN1 ARMCX6 NR0B2 PMP22 H2AC11 GULP1 PMPCA EPS8 AAGAB ANXA11
GLP2R ADCYAP1 NPBWR2 HESX1 AP2S1 DPM3 GH1 DPM2 IL27RA TCERG1 DDX31 ATP2B3 C6orf62 ARID5B

Down-regulated or lower (41):
- ZNF10 (zinc finger protein 10)
- CNIH1 (cornichon family member 1)
- SASH3 (SAM and SH3 domain containing 3)
- CCNC (cyclin C)
- PKLR (pyruvate kinase L/R)
- CHML (CHM like Rab escort protein)
- NQO2 (N-ribosyldihydronicotinamide:quinone dehydrogenase 2)
- CALY (calcyon neuron specific vesicular protein)
- EDA2R (ectodysplasin A2 receptor)
- MIA2 (MIA SH3 domain ER export factor 2)
- IGHM (immunoglobulin heavy constant mu)
- TJAP1 (tight junction associated protein 1)
- SOX11 (SRY-box transcription factor 11)
- RPA1 (replication protein A1)
- GAS2 (growth arrest specific 2)
- STMN1 (stathmin 1)
- HHLA1 (HHLA1 neighbor of OC90)
- RREB1 (ras responsive element binding protein 1)
- CD63 (CD63 molecule)
- FLJ42627 (uncharacterized LOC645644)
- NPAS2 (neuronal PAS domain protein 2)
- BTD (biotinidase)
- BIRC3 (baculoviral IAP repeat containing 3)
- BFSP1 (beaded filament structural protein 1)
- GPATCH3 (G-patch domain containing 3)
- REEP4 (receptor accessory protein 4)
- TLCD3A (TLC domain containing 3A)
- CEBPB (CCAAT enhancer binding protein beta)
- GATA2 (GATA binding protein 2)
- RPL18 (ribosomal protein L18)
- KRT8P12 (keratin 8 pseudogene 12)
- NPEPL1 (aminopeptidase like 1)
- PPP2R5B (protein phosphatase 2 regulatory subunit B'beta)
- KANSL1L (KAT8 regulatory NSL complex subunit 1 like)
- RELB (RELB proto-oncogene, NF-kB subunit)
- AMOT (angiomotin)
- PPP1R14B (protein phosphatase 1 regulatory inhibitor subunit 14B)
- TAF6 (TATA-box binding protein associated factor 6)
- HFE (homeostatic iron regulator)
- CEP68 (centrosomal protein 68)
- RUVBL1 (RuvB like AAA ATPase 1)
